Gene list: TNFRSF1B
Species: Homo sapiens
Database: Harmonizome dataset LINCS L1000 CMAP CRISPR Knockout Consensus Signatures
Description: tumor necrosis factor receptor superfamily, member 1B. The protein encoded by this gene is a member of the TNF-receptor superfamily. This protein and TNF-receptor 1 form a heterocomplex that mediates the recruitment of two anti-apoptotic proteins, c-IAP1 and c-IAP2, which possess E3 ubiquitin ligase activity. The function of IAPs in TNF-receptor signalling is unknown, however, c-IAP1 is thought to potentiate TNF-induced apoptosis by the ubiquitination and degradation of TNF-receptor-associated factor 2, which mediates anti-apoptotic signals. Knockout studies in mice also suggest a role of this protein in protecting neurons from apoptosis by stimulating antioxidative pathways. [provided by RefSeq, Jul 2008] (NCBI Entrez Gene Database, 7133)
Link: https://ncbi.nlm.nih.gov/gene/7133
Set type: gene perturbation
Association: gene-gene associations by differential expression of gene A following perturbation of gene B
Measurement: gene expression by L1000 assay

Increased expression (249):
RPS4Y1, MAP7, AKR7A2, PTK2, TIMM22, LPCAT1, LIMCH1, P3H2, FASN, AMIGO2, PDZK1IP1, NDNF, KDM5D, DACH1, CASP10, BASP1, SCD, SHB, SLC6A8, TFF1, NR2F1, SOWAHC, IDO1, CEACAM5, SDC1,
CXCL9, PMP22, AUTS2, EIF1AY, WFDC1, TGFB1, FOXM1, PLXNB2, CGA, ANOS1, KAZN, SLC38A1, AGR2, TOX3, EEF1A2, PRUNE2, KRT20, SELENBP1, FGFR3, FOXF2, AQP3, PPDPF, FOXF1, SEMA3C, AXL,
TSPAN8, NEFH, MMP3, CAVIN1, AOC1, ADGRF5, SLC3A1, SIK1, AURKB, PBX1, GPM6A, AKR7A3, RHOBTB3, GALNT6, KIAA0930, SEPTIN10, CACNA2D2, GTSE1, EHD2, RXRA, LAMA5, NQO2, MEIS2, UBE2S, PNPLA6,
SLC29A1, CENPB, SIDT2, DEGS1, NXN, FBP1, NDRG1, EPHB2, TENT4A, ACACA, KIF20A, NYNRIN, SPINK4, DDX3Y, TK1, GABRE, ABCC3, ERBB2, MYH11, SLCO4A1, CDC42BPB, TSPAN12, FAM13A, ITPR3, ID1,
USP7, TM9SF3, RBPMS, TPSAB1, CDC25B, RASIP1, RBM38, NT5DC2, CA9, PODXL, ATP10B, SLC2A4RG, TCF21, FCGBP, TBC1D2B, FBLN1, FTH1, CD320, EIF3B, CRLF1, OSBPL10, SLC39A8, VNN1, ZBTB20, ATP9A,
DSE, NUCB1, OLFM4, BIRC5, AGRN, TRIM28, MAN1C1, TEAD4, DIXDC1, LGALS4, ADARB1, PKM, CARD10, AKR1C3, MUC4, SLC4A2, NANOG, KIF4A, ZNF580, CNOT3, LMNB2, QSOX1, GRK5, KANK1, TSPO,
ARID1A, MAP3K5, COL4A6, PLA2G2A, COL4A3, OGDH, CTNND1, ASF1B, BCAT2, SLC25A1, FBN1, ABCA2, NELL2, MTA1, PCGF2, FBL, AGTR1, CCNB2, SLC37A4, TPCN1, TSPAN4, ZNF586, LGR4, MUC2, MET,
L1CAM, FZD2, ACTN4, PCSK1, SLC7A5, CDC20, PTP4A2, C7, ADGRG6, ENG, TXNIP, CALR, MBOAT7, VIPR1, TRMT5, RNPS1, ZW10, SDHA, PDE4D, DMBT1, JADE2, TMC5, CCNF, FKBP9, NBL1,
HACL2, NCKIPSD, FANCG, MCM5, PRKCSH, SMARCB1, PRDX2, SDHAP1, DGKZ, PLXNA1, CRIM1, TECR, LRP5, CTBP2, POLR2E, SEMA3F, DDR2, DNAAF5, USP48, IGFBP6, ABCB6, KDELR1, GATA6, DGCR8, DPYSL2,
CIT, MLLT3, COL1A2, CDC42EP3, SEMA4C, SOCS1, SRM, EML3, LONP1, MTCL1, IMPA2, TTC38, CPB1, C1QA, SMTN, BMP6, CIZ1, LTBP2, TBC1D31, NVL, GAL, MMP2, EPHA3, ELN

Decreased expression (250):
XIC, MX1, IFI27, IFI6, GLOD4, GNAS, CNN3, RCAN1, ISG15, FGB, EMP1, CD200, IFI44L, IFIT1, FGG, SERPINB2, GGH, TACSTD2, MT1G, UCHL1, DEFB1, ATF3, VCAN, MT1X, CXCL8,
LEF1, GPM6B, PLCB1, FGA, IFIH1, RGS4, PLSCR1, MT1F, STEAP1, KRT5, MT1E, MT2A, IFI44, F2RL1, LRRFIP1, SIRT3, MSX1, ANXA1, ALB, IGFBP2, PRAME, FOXG1, EYA2, MT1HL1, RRAGD,
INHBA, ABAT, BEX4, LTF, UBE2L6, EGR3, TRIM22, GAS7, SP100, MT1H, SELL, MBD1, CD59, SCGB2A1, MT1M, ATP6V1C1, SCG5, ATP6V1H, HSPA1A, OAS2, ISG20, FGF13, ERGIC2, RELB, CDKN1A,
MYBPC1, STAT1, FABP5, CLDND1, IFI16, SLC25A14, KRT15, ALDH1A3, KRT23, H1-0, AKAP12, UBE2E3, MYO1C, ARID4A, IL1RN, TGIF1, PEG10, UGT2B28, HERC6, IRF9, SAT1, SYNE3, IRF7, PLP1, THBS2,
PHYH, TSPYL5, MICB, AREG, KLHL24, MX2, SERPINB9, FGL1, POU4F1, AZIN1, OXTR, TFPI2, MAP1LC3B, OAS1, PMAIP1, POSTN, CLEC11A, BTG3, AQP9, TMEM126B, ZNF281, IGFBP5, IFITM1, KLF6, GABRP,
RIPK2, MRPL19, GABARAPL2, LIMS1, SH3BGR, NDUFV2, MRPL18, PRSS23, CTSG, GEM, PLK2, GLUD2, CDH2, RUBCNL, DKK1, PITX3, PDP1, CFI, NPC2, HAL, KLK5, ETNK1, ZMAT3, DAZAP2, GULP1,
CCN3, PTP4A1, GREB1, BAALC, SSR3, PCP4, APOD, CHMP1B, ME2, SCGB1D2, TSPAN7, BCAT1, EIF2S3, LAMC2, USP18, FBXW7, MAFB, IFI30, SH3GLB1, APOBEC3B, KRT6A, SPTSSA, LRIG1, PRKCH, POLG2,
CYP2E1, OSTF1, FHL2, POLR2K, ATP2B4, CD93, CKS2, FZD6, AP1S2, SERINC5, SLC35E3, GLUL, RPS27L, EIF5A, CLDN7, HP, GATM, SCGB2A2, PHF11, S100B, IL6ST, RAMP1, SLC16A1, SOX17, SERPINA1,
B2M, AMACR, RCBTB1, MARCHF5, NCF2, IL1RAP, LY6D, LYST, SELENOT, SMYD2, OAS3, OSBPL9, AGT, COQ10B, RALB, HLA-DRB1, RAD23B, HDGFL3, TPD52L1, FABP7, MAGEA4, SST, FAS, PHLDA1, TAC1,
MAL, RORA, GPX7, ABHD3, HSPD1, WIPI1, MICA, TSLIG2, ARG1, YWHAZ, RIPOR2, EIF5, GCA, LMCD1, DNAJB9, NT5E, SPINK1, F2R, SCN3A, PRPF18, CTSV, BAZ1A, HSPH1, BAMBI, ITCH
